# trifluoperazine-2389

Organism: Homo sapiens
Source: Harmonizome dataset CMAP Signatures of Differentially Expressed Genes for Small Molecules
Set type: small molecule perturbation
Association: gene-small molecule associations by differential expression of gene following small molecule perturbation
Measurement: gene expression by microarray

Increased expression (99):
- APPBP2 (amyloid beta precursor protein binding protein 2)
- ARHGEF9 (Cdc42 guanine nucleotide exchange factor 9)
- AURKA (aurora kinase A)
- BAGE (B melanoma antigen)
- BMPR2 (bone morphogenetic protein receptor type 2)
- BTBD8 (BTB domain containing 8)
- CAPN2 (calpain 2)
- CCNG2 (cyclin G2)
- CD58 (CD58 molecule)
- CDC25C (cell division cycle 25C)
- CEACAM5 (CEA cell adhesion molecule 5)
- CLEC4E (C-type lectin domain family 4 member E)
- CNIH3 (cornichon family AMPA receptor auxiliary protein 3)
- COQ6 (coenzyme Q6, monooxygenase)
- CRELD1 (CRELD disulfide isomerase 1)
- CSF3 (colony stimulating factor 3)
- CYP2B6 (cytochrome P450 family 2 subfamily B member 6)
- DHRS9 (dehydrogenase/reductase 9)
- DLX2 (distal-less homeobox 2)
- DNAJB5 (DnaJ heat shock protein family (Hsp40) member B5)
- EDNRA (endothelin receptor type A)
- EFNA3 (ephrin A3)
- EMC3 (ER membrane protein complex subunit 3)
- EXOG (exo/endonuclease G)
- FGF16 (fibroblast growth factor 16)
- FOXG1 (forkhead box G1)
- FXYD2 (FXYD domain containing ion transport regulator 2)
- GAL3ST4 (galactose-3-O-sulfotransferase 4)
- GMPR (guanosine monophosphate reductase)
- GPNMB (glycoprotein nmb)
- HDAC7 (histone deacetylase 7)
- HEXIM1 (HEXIM P-TEFb complex subunit 1)
- HFE (homeostatic iron regulator)
- HOXB6 (homeobox B6)
- HPX (hemopexin)
- HYAL3 (hyaluronidase 3)
- ICA1 (islet cell autoantigen 1)
- IFIT5 (interferon induced protein with tetratricopeptide repeats 5)
- IFT38 (intraflagellar transport 38)
- IL27RA (interleukin 27 receptor subunit alpha)
- IRS4 (insulin receptor substrate 4)
- KCNK10 (potassium two pore domain channel subfamily K member 10)
- KCTD2 (potassium channel tetramerization domain containing 2)
- KLF2 (KLF transcription factor 2)
- KPLCE (KPRP N-terminal and LCE C-terminal like protein)
- LAD1 (ladinin 1)
- LPIN1 (lipin 1)
- MAFK (MAF bZIP transcription factor K)
- MAN1A2 (mannosidase alpha class 1A member 2)
- MBOAT2 (membrane bound glycerophospholipid O-acyltransferase 2)
- MOB3B (MOB kinase activator 3B)
- MPZ (myelin protein zero)
- MTMR8 (myotubularin related protein 8)
- NF1 (neurofibromin 1)
- NPEPL1 (aminopeptidase like 1)
- NR6A1 (nuclear receptor subfamily 6 group A member 1)
- OAS1 (2'-5'-oligoadenylate synthetase 1)
- OR7A10 (olfactory receptor family 7 subfamily A member 10)
- OTUB1 (OTU deubiquitinase, ubiquitin aldehyde binding 1)
- PARVB (parvin beta)
- PBXIP1 (PBX homeobox interacting protein 1)
- PCDHB1 (protocadherin beta 1)
- PCDHGB5 (protocadherin gamma subfamily B, 5)
- PDGFRA (platelet derived growth factor receptor alpha)
- PHC1 (polyhomeotic homolog 1)
- PLA2G7 (phospholipase A2 group VII)
- PPP1R3D (protein phosphatase 1 regulatory subunit 3D)
- PRX (periaxin)
- PTCRA (pre T cell antigen receptor alpha)
- PTPRN2 (protein tyrosine phosphatase receptor type N2)
- RELN (reelin)
- RHBDD3 (rhomboid domain containing 3)
- ROR1 (ROR family WNT receptor 1)
- RUNDC3A (RUN domain containing 3A)
- RUNX1 (RUNX family transcription factor 1)
- SELPLG (selectin P ligand)
- SEMA4G (semaphorin 4G)
- SFRP5 (secreted frizzled related protein 5)
- SH3PXD2A (SH3 and PX domains 2A)
- SIGLEC7 (sialic acid binding Ig like lectin 7)
- SLC10A1 (solute carrier family 10 member 1)
- SPAG4 (sperm associated antigen 4)
- SPRR1B (small proline rich protein 1B)
- SPTLC2 (serine palmitoyltransferase long chain base subunit 2)
- SSBP2 (single stranded DNA binding protein 2)
- TBKBP1 (TBK1 binding protein 1)
- TENT5C (terminal nucleotidyltransferase 5C)
- TM7SF2 (transmembrane 7 superfamily member 2)
- TNFRSF12A (TNF receptor superfamily member 12A)
- TSC22D4 (TSC22 domain family member 4)
- TTLL3 (tubulin tyrosine ligase like 3)
- TULP2 (TUB like protein 2)
- UGCG (UDP-glucose ceramide glucosyltransferase)
- WIF1 (Wnt inhibitory factor 1)
- XIST (X inactive specific transcript)
- ZMIZ2 (zinc finger MIZ-type containing 2)
- ZNF280B (zinc finger protein 280B)
- ZNF34 (zinc finger protein 34)
- ZNF862 (zinc finger protein 862)

Decreased expression (100):
AAAS, ABCA11P, ACAD10, ADTRP, ANKFY1, APOBR, AXIN1, BACE1, BTBD2, C22orf46P, C9orf40, CCL2, CCNT1, CD82, CDA, CDR2L, CENPT, CLN6, CPTP, CRISPLD2, CTSL, DDX54, DHRS1, DNAJC13, DYNC2I1,
E4F1, EEF2KMT, EHBP1L1, ENDOG, EOGT, FAM184A, FCHO1, FHIP2B, FLCN, GALNT6, GRPR, GRWD1, GTF2F2, HIVEP3, HYAL2, IGFLR1, IL4R, IMPDH1, INPP5E, ISOC2, JADE3, METTL16, MICAL3, MON1B, MPDU1,
MPI, MS4A6A, MTA2, MXD3, MYO5C, NBEAL2, NCS1, NHEJ1, NPIPB3, NTSR1, PADI1, PARG, PDPR, PDZD7, PFAS, PIGH, PIK3R5, PMCH, PPDPF, PPP1R3C, PRRG1, PTPN4, PYCR3, RAB3IL1, RARS1,
RFTN1, RFWD3, RFXAP, RGS19, SCAI, SHARPIN, SIRAL2, SIRT6, SLC44A1, SLC8B1, STARD3, TEDC2, TMEM156, TMEM158, TRPV1, TUBA3C, TUBA3D, URGCP, USP27X, ZBTB39, ZC4H2, ZNF222, ZNF37BP, ZNF551, ZNF667
